Organism: Homo sapiens
Source: Harmonizome dataset LINCS L1000 CMAP Signatures of Differentially Expressed Genes for Small Molecules
Set type: small molecule perturbation
Association: gene-small molecule associations by differential expression of gene following small molecule perturbation
Measurement: gene expression by L1000 assay

Increased expression (60):
1060P11.3, AGR2, ANP32E, ANXA6, ASAH1, BASP1, BST2, BTN3A2, C1S, CAPN3, CDH2, CDKN1C, CHI3L2, CPS1, CRIP1, CST3, CYBA, DCPH1, EBP, EIF1AY, ELOVL2, EPCAM, FOLR1, GSTM3, HACD3,
HLTF, HMGCR, HMGCS1, IFITM1, IL6R, IL6ST, IQGAP2, JARID2, KDM5D, KRT19, LTBP3, MEGF9, MICB, NPC2, PDIA3, PEG3, PENK, PROM1, PSPH, PTCH1, QPRT, RAD51C, RARRES1, RBP1, RNF14,
S100P, SCD, SERPINA3, SLC4A4, SORD, SRPX, STEAP1, TFF1, TFF3, TSPAN3

Decreased expression (77):
ADGRL2 AUTS2 AZGP1 C1QA CASP1 CAST CD24 CD40 CDC42EP3 CDK14 CEP15 CIAO3 COL11A1 CPA3 CPE CRABP1 CRABP2 CRYBG1 CTNND1 CX3CR1 CXCL9 CYBB CYP4B1 EPAS1 EXT1
FHL1 GAL GJA1 GPC4 HLA-DPA1 HLA-DQA1 HLA-DQB1 ID1 IL13RA2 IPO13 KRT15 KRT81 LIMCH1 LPAR6 MKNK1 MMP2 MTSS1 NDNF NEFL NIT1 NTRK2 NVL OSBPL10 PCLO PCSK1
PLEKHM1 PRUNE2 PTPRK PTPRO RAI14 RGCC RNASE1 RTN1 RTN2 SDC2 SEMA3C SHB SHC1 SLC38A1 SLC5A3 SLC6A8 SNX7 STS TACC2 TACSTD2 TENT4A TFPI2 TRIM2 TWIST1 VEGFA
XIST ZNF395

Set: BRD-K08996725_-666_HEPG2_6.0_h_10.0_um
